Set: Genes Changed In Selisistat Treated STHdhQ111 Vs Control GSE129143
Species: Homo sapiens
Database: Enrichr library HDSigDB Human 2021
Study: GSE129143
Set type: gene signatures collected for Huntington's disease research
Resource: https://www.hdinhd.org/

Genes (62):
H4C15, POLR2L, H4C3, ZCRB1, H4C12, NHLRC2, UPF3A, H4C16, H2BC18, H2BC13, PAF1, TBL1X, XRN2, H3C14, NR4A2, H3C13, LARS2, CRBN, H3C15, JPT2, RN7SK, EPOP, ZFYVE27, RMRP, RING1,
DDRGK1, MALAT1, H1-5, TBL1Y, CAP1, RPPH1, H3C2, NDUFB7, UVRAG, H4C11, H4C2, CAPRIN1, H4C1, H4C14, ATP5F1EP2, NAA35, H4C4, BAX, VPS35, RNY1, H2BC5, MAP3K7, H1-4, TMEM259, SNRNP70,
CCDC9, SERTAD1, H4C9, RNR2, MIEF2, H4C8, H4C13, H4C6, H4C5, PSEN2, ATP5F1E, KLF10
